Organism: Homo sapiens
Source: Harmonizome dataset Carcinogenome Chemical Perturbation Carcinogenicity Signatures
Set type: small molecule perturbation
Association: gene-small molecule perturbation associations by differential expression of gene following small molecule perturbation
Measurement: gene expression by L1000 assay

Increased expression (26):
CXCL2 INPP4B CHN1 RPL39L DIPK1A MAP7 CBR3 CCDC92 TSPAN6 RFNG COPS7A MCUR1 PLSCR3 RFC5 CASP2 HLA-DRA P4HA2 CIAO3 P4HTM HEY2 PAFAH1B2 NOSIP DNAJC15 CTNNB1 ADH5
CASP6

Decreased expression (37):
- CCNB2 (cyclin B2)
- OXA1L (OXA1L mitochondrial inner membrane insertase)
- GNAS (GNAS complex locus)
- CASP7 (caspase 7)
- PPP2R3C (protein phosphatase 2 regulatory subunit B''gamma)
- RNF167 (ring finger protein 167)
- FAIM (Fas apoptotic inhibitory molecule)
- WDR7 (WD repeat domain 7)
- FGFR4 (fibroblast growth factor receptor 4)
- PPP2R5E (protein phosphatase 2 regulatory subunit B'epsilon)
- ITFG1 (integrin alpha FG-GAP repeat containing 1)
- CCDC86 (coiled-coil domain containing 86)
- C2CD5 (C2 calcium dependent domain containing 5)
- MAP4K4 (mitogen-activated protein kinase kinase kinase kinase 4)
- MRPS2 (mitochondrial ribosomal protein S2)
- DNMT1 (DNA methyltransferase 1)
- HMGCS1 (3-hydroxy-3-methylglutaryl-CoA synthase 1)
- TRIB3 (tribbles pseudokinase 3)
- HERPUD1 (homocysteine inducible ER protein with ubiquitin like domain 1)
- IARS2 (isoleucyl-tRNA synthetase 2, mitochondrial)
- IDH1 (isocitrate dehydrogenase (NADP(+)) 1)
- VDAC1 (voltage dependent anion channel 1)
- XPO7 (exportin 7)
- DNAJA3 (DnaJ heat shock protein family (Hsp40) member A3)
- CHMP4B (charged multivesicular body protein 4B)
- TXNDC9 (thioredoxin domain containing 9)
- CRELD2 (CRELD disulfide isomerase 2)
- THAP11 (THAP domain containing 11)
- DCX (doublecortin)
- SLC7A5 (solute carrier family 7 member 5)
- A2M (alpha-2-macroglobulin)
- ZNF146 (zinc finger protein 146)
- NLRP4 (NLR family pyrin domain containing 4)
- PLEKHJ1 (pleckstrin homology domain containing J1)
- POLR2I (RNA polymerase II subunit I)
- SLC20A1 (solute carrier family 20 member 1)
- NPIPB5 (nuclear pore complex interacting protein family member B5)

Gene list: CRCGN010_HEPG2_24H:I15
fenthion 5.39 um perturbation at 24 h in HEPG2 (Carcinogenome)
